Rutin (trihydrate)_C32
Homo sapiens, Harmonizome dataset Tahoe Therapeutics Tahoe 100M Perturbation Atlas

Rutin (trihydrate) perturbation in C32 cell line (Tahoe Therapeutics)

Set type: drug perturbation
Association: gene-drug perturbation associations by differential expression of gene following drug perturbation
Measurement: gene expression by RNA-seq

Increased expression (100):
- FN1 (fibronectin 1)
- CD109 (CD109 molecule)
- NAMPT (nicotinamide phosphoribosyltransferase)
- VGF (VGF nerve growth factor inducible)
- UBR5 (ubiquitin protein ligase E3 component n-recognin 5)
- NAV2 (neuron navigator 2)
- CDC73 (cell division cycle 73)
- FMNL2 (formin like 2)
- EGLN1 (egl-9 family hypoxia inducible factor 1)
- FYN (FYN proto-oncogene, Src family tyrosine kinase)
- LEF1 (lymphoid enhancer binding factor 1)
- ESYT2 (extended synaptotagmin 2)
- HIF1A (hypoxia inducible factor 1 subunit alpha)
- KMT2C (lysine methyltransferase 2C)
- KIRREL1 (kirre like nephrin family adhesion molecule 1)
- ZNF292 (zinc finger protein 292)
- APP (amyloid beta precursor protein)
- PTPN12 (protein tyrosine phosphatase non-receptor type 12)
- CABIN1 (calcineurin binding protein 1)
- PHF21A (PHD finger protein 21A)
- CPEB2 (cytoplasmic polyadenylation element binding protein 2)
- PTPRJ (protein tyrosine phosphatase receptor type J)
- NEDD4L (NEDD4 like E3 ubiquitin protein ligase)
- TANC1 (tetratricopeptide repeat, ankyrin repeat and coiled-coil containing 1)
- NUP58 (nucleoporin 58)
- HELZ (helicase with zinc finger)
- RNF145 (ring finger protein 145)
- FBXO7 (F-box protein 7)
- SMAD3 (SMAD family member 3)
- CHSY1 (chondroitin sulfate synthase 1)
- BHLHE40 (basic helix-loop-helix family member e40)
- PPFIA4 (PPFI scaffold protein A4)
- ARRDC3 (arrestin domain containing 3)
- RBM33 (RNA binding motif protein 33)
- ACSL3 (acyl-CoA synthetase long chain family member 3)
- IGFBP3 (insulin like growth factor binding protein 3)
- MYO10 (myosin X)
- FNDC3B (fibronectin type III domain containing 3B)
- IGF1R (insulin like growth factor 1 receptor)
- PDK3 (pyruvate dehydrogenase kinase 3)
- OGA (O-GlcNAcase)
- NDRG1 (N-myc downstream regulated 1)
- SLC5A3 (solute carrier family 5 member 3)
- ATP1A4 (ATPase Na+/K+ transporting subunit alpha 4)
- CAPZA2 (capping actin protein of muscle Z-line subunit alpha 2)
- TMEM178B (transmembrane protein 178B)
- SSBP3 (single stranded DNA binding protein 3)
- MIDEAS (mitotic deacetylase associated SANT domain protein)
- DDIT4 (DNA damage inducible transcript 4)
- RYBP (RING1 and YY1 binding protein)
- JARID2 (jumonji and AT-rich interaction domain containing 2)
- RBPJ (recombination signal binding protein for immunoglobulin kappa J region)
- HNRNPU (heterogeneous nuclear ribonucleoprotein U)
- PLA2G4A (phospholipase A2 group IVA)
- PRKAR1A (protein kinase cAMP-dependent type I regulatory subunit alpha)
- C1orf21 (chromosome 1 open reading frame 21)
- AFDN (afadin, adherens junction formation factor)
- COPA (coat protein complex I subunit alpha)
- RAD23B (RAD23 nucleotide excision repair protein B)
- PAN3 (poly(A) specific ribonuclease subunit PAN3)
- AHR (aryl hydrocarbon receptor)
- VGLL4 (vestigial like family member 4)
- ACTN4 (actinin alpha 4)
- PTTG1IP (PTTG1 interacting protein)
- RNF213 (ring finger protein 213)
- LUC7L2 (LUC7 like 2, pre-mRNA splicing factor)
- IL1RAP (interleukin 1 receptor accessory protein)
- XPO1 (exportin 1)
- SPRED1 (sprouty related EVH1 domain containing 1)
- HNRNPA1 (heterogeneous nuclear ribonucleoprotein A1)
- CTNNA1 (catenin alpha 1)
- PRELID2 (PRELI domain containing 2)
- FRMD6 (FERM domain containing 6)
- FOXJ3 (forkhead box J3)
- NOS1AP (nitric oxide synthase 1 adaptor protein)
- SPTBN1 (spectrin beta, non-erythrocytic 1)
- REV3L (REV3 like, DNA directed polymerase zeta catalytic subunit)
- PTK2 (protein tyrosine kinase 2)
- UBE2H (ubiquitin conjugating enzyme E2 H)
- HSP90AB1 (heat shock protein 90 alpha family class B member 1)
- SAMD4A (sterile alpha motif domain containing 4A)
- INPP4B (inositol polyphosphate-4-phosphatase type II B)
- DDX6 (DEAD-box helicase 6)
- ETV3 (ETS variant transcription factor 3)
- CLMN (calmin)
- ICAM1 (intercellular adhesion molecule 1)
- PI15 (peptidase inhibitor 15)
- ITGB3 (integrin subunit beta 3)
- KMT2E (lysine methyltransferase 2E (inactive))
- KDM3A (lysine demethylase 3A)
- YWHAG (tyrosine 3-monooxygenase/tryptophan 5-monooxygenase activation protein gamma)
- ABCA1 (ATP binding cassette subfamily A member 1)
- SEPTIN9 (septin 9)
- HIVEP3 (HIVEP zinc finger 3)
- USP3 (ubiquitin specific peptidase 3)
- NEK7 (NIMA related kinase 7)
- MCL1 (MCL1 apoptosis regulator, BCL2 family member)
- RPL3 (ribosomal protein L3)
- NBAS (NBAS subunit of NRZ tethering complex)
- INSIG1 (insulin induced gene 1)

Decreased expression (100):
GAPDH VIM MT2A SERPINE2 IFI16 ACTG1 TMSB10 HSPA5 HLA-B HSP90B1 MDGA2 MAGI2 IGFBP5 RPLP1 S100A6 POTEF EGR1 FTL PTMA IER3 HSP90AA1 RPS8 RPS19 RPL37A RPLP2
TAX1BP1 S100A9 RPS6 TPT1 LMNA CALU AKAP9 LOC102724023 PTCHD4 IFITM3 NUCKS1 LGALS1 TMTC2 B2M IFI6 VDAC1 RPL35A DCT GDF15 CTSD CALD1 SEMA3A MT1X RPL36 PRKRIP1
RPL34 RPL9 ARPC2 S100A10 RPS12 CALM1 FRMD4A GPC6 MTDH TM4SF1 PABPC1 RPL11 TAGLN2 LOC112694756 HSPB1 RPS24 MARCKS RRBP1 KTN1 ARPC1B RPL31 RPL30 ENO1 RPL12 RPS13
RPL8 DCBLD2 P4HB HIP1 SEPTIN7 NLGN1 IFITM1 CPED1 RPL28 BPTF CD63 ZBTB20 TIMP3 RPLP0 RPS3 RPL32 TMEM158 EHBP1 GNAQ ANKRD12 EIF1 PNRC1 RPL23 ZSWIM6 RPS21
